SLC39A9
Homo sapiens, CM4AI KOLF21J CRISPRi Gene Perturbation Atlas, Harmonizome

Up-regulated genes (266):
CRIP2, SNRPD2, HRH4, SYNDIG1L, SLC22A1, SESN1, MXD3, LMX1A, CHDH, MEOX2, CTAGE9, ZNF541, PCDHB9, MZT2A, LRTM3, INHA, PMIS2, BHLHE40, TGM2, SHISA8, PEAK3, MINAR1, C10orf90, SHISA3, ERAP2,
NMBR, MISP, DNAH10, TIMM29, CD164L2, RACK1, DRC1, FLT3LG, CNTN6, GPAT3, MS4A4E, TNS2, CFAP126, ART1, H4C6, NOTCH2NLB, DUOX2, FCN3, ARHGEF15, TEKTL1, ZNF528, PLCH2, SKAP1, BRINP3, HLA-G,
NPFF, PTPN7, COL20A1, C1orf162, GNRHR, TRIM77, ARSI, DZIP1L, WNT10A, DUSP8, SH2D1A, VWC2L, RASGRP4, CFAP74, PRPF6, EXOC3L1, PRDM16, MSMP, FMR1NB, TACR2, OR10A2, NUDT7, SFT2D3, EIF5A2, DCN,
CYP3A7, SLC13A5, ASB4, GATA4, MRPL16, KREMEN2, IFI6, LRP2, RARB, NPIPA9, C8orf48, TAFAZZIN, CARD9, PSMD7, CITED1, GATA3, NXPH3, SERF2, COL15A1, AMBP, TMEM81, AIDA, KLHL33, KCNJ9, CDR2L,
UTS2R, LILRB3, C6orf58, A4GALT, GPR55, ABCB1, CHD5, C1QTNF7, GYS2, CPO, NPSR1, CD28, CASQ1, TNFSF4, GCSAM, GIPC2, GABRA4, GALNT15, ATXN7L2, IHO1, SEPTIN4, FLACC1, CCNI2, PSORS1C1, NACA2,
ZNF263, GLRA3, NT5DC4, CSMD3, NEU4, AMH, FMO2, SP6, KCNH1, CSTL1, MAP6, LGALS9, MST1R, ADGRE3, LONRF2, CPLANE2, SHBG, POLR1B, VTCN1, ALOX5, GPR153, CRACR2B, ADAM18, CREG2, SCX,
TRPM2, CNNM1, GSTM3, FAT2, SEC61G, HCST, ITLN2, TNFSF13, PCDHGB4, PSPN, SPMIP9, POU2F3, C8orf74, CDH5, TMEM278, CYP2E1, CNTNAP3C, NT5M, TNFSF10, MPZL2, DRICH1, B3GNT3, OTP, GNG5B, LRRIQ3,
CEBPA, TMEM165, RPS27L, KIF19, LOC107986837, DMRTC1B, TFAM, MS4A6E, NAA15, NSMAF, LCN6, HECTD3, AADACL3, ZNF883, CTDSPL2, LHFPL7, AMIGO2, OC90, LINGO3, LCAT, TSHZ1, C16orf54, LEAP2, OR6F1, KASH5,
MARCHF10, FAM229A, VAX2, RPL35A, RHBDF1, LRRK2, REV1, PIK3C2G, APOBEC4, FERMT3, CASC3, ASB15, UNC79, IRF9, TGFB3, OR6A2, CBLC, GPR26, ATP2C2, MEIG1, XPNPEP3, ARRDC2, RHBDL1, CHTF8, LPIN3,
FCGR3A, TUT4, RASD1, RTN4RL1, MYZAP, PLAAT4, DYDC1, WFDC6, ISL1, SRPX2, TXNDC5, CRYGB, GPR75, TMEM151A, INHBA, C7orf25, SLC6A1, USP26, CD79B, APBB1IP, DDOST, PCDHAC2, SARS2, OR6X1, GFY,
NT5C1A, KDM8, CD68, CLMN, TUBB8, CORO6, PTAFR, NPIPA5, EPPIN, SHE, PFN4, JAKMIP3, SULT1A2, OR51L1, SUMO1, PTGS1
